Organism: Homo sapiens
Source: DSigDB
Evidence: expression signature from Connectivity Map microarrays

Down in HL60 cells (79):
SYNCRIP, RRP15, HSPA8, SLC19A2, USP48, DICER1, AFG2B, NAA15, TDG, NR2F2, SNORD14C, NUP62, CYP1B1, PPP2CB, RANBP6, UCHL5, HSPA1A, TFB2M, RPAP3, PPP1R8, MTERF3, MSMO1, ZNF217, DNAJA1, TCERG1,
TNPO2, ARMCX3, UTP3, SKP2, IFT25, BAZ1B, FASTKD3, AGL, HAT1, SACS, TNPO3, CBX1, RAD23B, NUP160, YWHAQ, CDKN1B, IPO7, MBNL1, SUCLA2, CCR2, SLC25A32, KRIT1, BTAF1, DAZAP1, CHORDC1,
UBE2E1, TOB1, CCT6A, ANP32A, WDR3, YY1, CEP43, SNORD14D, CLPX, ZNF512B, AIMP1, CTSZ, UBE2G1, LRRC40, HIPK2, MAD2L1, LYPLA1, KPNA2, PSMC6, PTGER4, ZNHIT6, HSPE1, HMGCS1, HSPA1B, PEX26,
SMARCA5, HSPH1, OSBPL8, UBQLN2

Up in HL60 cells (14):
- ASNS (asparagine synthetase (glutamine-hydrolyzing))
- ATF5 (activating transcription factor 5)
- CHAC1 (ChaC glutathione specific gamma-glutamylcyclotransferase 1)
- CTH (cystathionine gamma-lyase)
- DDIT4 (DNA damage inducible transcript 4)
- LINC00273 (long independently transcribed non-coding RNA 273)
- NIBAN1 (niban apoptosis regulator 1)
- PCK2 (phosphoenolpyruvate carboxykinase 2, mitochondrial)
- PSAT1 (phosphoserine aminotransferase 1)
- RPLP2 (ribosomal protein lateral stalk subunit P2)
- RPS11 (ribosomal protein S11)
- SLC7A11 (solute carrier family 7 member 11)
- TCF3 (transcription factor 3)
- TRIB3 (tribbles pseudokinase 3)

Compound: gefitinib
